Organism: Homo sapiens
Source: Enrichr library Diabetes Perturbations GEO 2022
Set type: genes differentially expressed in disease samples or models against controls
Resource: https://appyters.maayanlab.cloud/#/Gene_Expression_T2D_Signatures

Down-regulated or lower (166):
ADAD2, ADAM21, ADGRG3, AGBL4, ANKDD1B, ANKRD30A, APOF, ARAP2, ARHGAP25, ARL9, BACH2, BCO1, BEGAIN, BEX1, BRDT, BUB1B-PAK6, CCDC110, CCDC60, CCL16, CD37, CDC50B, CDH1, CHRDL2, CHRNA3, CIMAP3,
CLDN2, CLEC18A, CLEC5A, CLEC7A, COL25A1, COL6A6, COL9A1, CSNK2A3, CTSW, CUX2, CX3CL1, CXCL5, CXCR5, CYP4F11, CYP4F2, DLGAP2, DRP2, EGLN3, EHF, ERC2, EVX2, FAM178B, FAM209A, FAM9B, FCMR,
FGF11, FGF12, FGF18, FHAD1, FOXO6, FPR2, FSCN2, GCGR, GFY, GLYATL1, GOLGA8G, GRIK5, GRK7, GSTM1, HHIP, HPCAL4, HSFX2, HTR7, IDI2, IGFL4, IL18RAP, IL22RA1, IL2RA, ILDR1, INSRR,
IPCEF1, KCNH1, KDR, KLRC1, KLRK1, LDLRAD4, LILRB5, LRTM2, MAOB, MIA, MIOX, MMP16, MPZL2, MRC1, MUSTN1, MYO7A, NFE2, NKX2-3, NPIPA5, NTF4, NUP62CL, NUTM2E, ONECUT1, PCDHA9, PCLO,
PEG3, PIK3CG, PIP5K1B, PLEKHN1, PLET1, PLXNC1, POU5F1B, PPP2R2B, PRKAG3, PROM1, PRTN3, PTGES3L-AARSD1, PTPRCAP, PTPRO, PTTG2, PXDNL, PYHIN1, R3HDML, RAB6C, RAD21L1, RASGRF1, RFPL4B, RGPD1, RGPD2, RIMBP3C,
RNF103-CHMP3, RXFP1, SAMD11, SCEL, SERPIND1, SLC10A1, SLC25A48, SLC26A3, SLC35F4, SNCG, SPATA4, SPDYE18, SPP1, SULT1C2, SV2B, TAGLN3, TAS2R10, TAS2R14, TBC1D3K, TENM1, TIGD4, TMEM132C, TMEM151B, TMEM178B, TMEM253,
TMEM40, TMPRSS6, TRPM8, TSPAN7, TSSK2, TSTD1, UGT2B4, UPP2, UROC1, VIL1, VNN2, VWA3B, VWF, WDR38, ZC2HC1B, ZIC2

Set: GSE149294 DOXY tet-shRSPO3 Hs AbdomnAdipocyte
Study: GSE149294
